# LJP007 HEPG2 24H-SGI-1776-10

Organism: Homo sapiens
Source: Enrichr library LINCS L1000 Chem Pert
Set type: genes differentially expressed after treatment with a drug or compound
Resource: https://clue.io/

Up-regulated or higher (97):
- GULP1 (GULP PTB domain containing engulfment adaptor 1)
- PTN (pleiotrophin)
- LRP10 (LDL receptor related protein 10)
- FDFT1 (farnesyl-diphosphate farnesyltransferase 1)
- TGFBR3 (transforming growth factor beta receptor 3)
- PLPP2 (phospholipid phosphatase 2)
- MKRN1 (makorin ring finger protein 1)
- CD55 (CD55 molecule (Cromer blood group))
- FBLN1 (fibulin 1)
- MECOM (MDS1 and EVI1 complex locus)
- GREM1 (gremlin 1, DAN family BMP antagonist)
- NAV2 (neuron navigator 2)
- MSLN (mesothelin)
- CYP1B1 (cytochrome P450 family 1 subfamily B member 1)
- CDC42EP3 (CDC42 effector protein 3)
- SOX4 (SRY-box transcription factor 4)
- TXNRD1 (thioredoxin reductase 1)
- C2CD2L (C2CD2 like)
- GABARAPL1 (GABA type A receptor associated protein like 1)
- RABEP2 (rabaptin, RAB GTPase binding effector protein 2)
- JUND (JunD proto-oncogene, AP-1 transcription factor subunit)
- IGF2BP3 (insulin like growth factor 2 mRNA binding protein 3)
- HSPA1A (heat shock protein family A (Hsp70) member 1A)
- WT1 (WT1 transcription factor)
- WBP2 (WW domain binding protein 2)
- ABHD4 (abhydrolase domain containing 4, N-acyl phospholipase B)
- WDTC1 (WD and tetratricopeptide repeats 1)
- BTG1 (BTG anti-proliferation factor 1)
- HBP1 (HMG-box transcription factor 1)
- NPC1 (NPC intracellular cholesterol transporter 1)
- TM4SF1 (transmembrane 4 L six family member 1)
- HSD17B11 (hydroxysteroid 17-beta dehydrogenase 11)
- JMJD1C (jumonji domain containing 1C)
- RND3 (Rho family GTPase 3)
- INPP1 (inositol polyphosphate-1-phosphatase)
- CLDN8 (claudin 8)
- ATP6V0C (ATPase H+ transporting V0 subunit c)
- ENO2 (enolase 2)
- USP7 (ubiquitin specific peptidase 7)
- RAP1GAP (RAP1 GTPase activating protein)
- MYO6 (myosin VI)
- KDM3A (lysine demethylase 3A)
- MAB21L2 (mab-21 like 2)
- BCL6 (BCL6 transcription repressor)
- BHLHE41 (basic helix-loop-helix family member e41)
- SLC7A11 (solute carrier family 7 member 11)
- AKR1C1 (aldo-keto reductase family 1 member C1)
- CLEC2B (C-type lectin domain family 2 member B)
- CXCL8 (C-X-C motif chemokine ligand 8)
- GADD45A (growth arrest and DNA damage inducible alpha)
- NIBAN1 (niban apoptosis regulator 1)
- KDM5D (lysine demethylase 5D)
- FOSL1 (FOS like 1, AP-1 transcription factor subunit)
- MAFG (MAF bZIP transcription factor G)
- SERINC5 (serine incorporator 5)
- SERINC1 (serine incorporator 1)
- TSC22D2 (TSC22 domain family member 2)
- ASAH1 (N-acylsphingosine amidohydrolase 1)
- AKR1C2 (aldo-keto reductase family 1 member C2)
- HMGA1 (high mobility group AT-hook 1)
- MAFF (MAF bZIP transcription factor F)
- RIOK3 (RIO kinase 3)
- CSGALNACT1 (chondroitin sulfate N-acetylgalactosaminyltransferase 1)
- FOXJ3 (forkhead box J3)
- MTA1 (metastasis associated 1)
- TAX1BP1 (Tax1 binding protein 1)
- IL6 (interleukin 6)
- MXI1 (MAX interactor 1, dimerization protein)
- ALDH1A3 (aldehyde dehydrogenase 1 family member A3)
- STC1 (stanniocalcin 1)
- PSPH (phosphoserine phosphatase)
- IDS (iduronate 2-sulfatase)
- CXCR4 (C-X-C motif chemokine receptor 4)
- IFRD1 (interferon related developmental regulator 1)
- ABCC1 (ATP binding cassette subfamily C member 1 (ABCC1 blood group))
- RB1CC1 (RB1 inducible coiled-coil 1)
- ZMYND8 (zinc finger MYND-type containing 8)
- HECA (HECA ribonucleoprotein granule regulator)
- SCNN1A (sodium channel epithelial 1 subunit alpha)
- MYH11 (myosin heavy chain 11)
- FZD5 (frizzled class receptor 5)
- OLFM4 (olfactomedin 4)
- STX3 (syntaxin 3)
- UCHL1 (ubiquitin C-terminal hydrolase L1)
- MBP (myelin basic protein)
- NCK2 (NCK adaptor protein 2)
- KYNU (kynureninase)
- YBX3 (Y-box binding protein 3)
- BMP2 (bone morphogenetic protein 2)
- COL11A1 (collagen type XI alpha 1 chain)
- CCN2 (cellular communication network factor 2)
- RPS4Y1 (ribosomal protein S4 Y-linked 1)
- RRAS2 (RAS related 2)
- STOM (stomatin)
- SQSTM1 (sequestosome 1)
- TM9SF3 (transmembrane 9 superfamily member 3)
- DDX3Y (DEAD-box helicase 3 Y-linked)

Down-regulated or lower (83):
- ACTA1 (actin alpha 1, skeletal muscle)
- ADD3 (adducin 3)
- ADI1 (acireductone dioxygenase 1)
- AK4 (adenylate kinase 4)
- ALDH1A1 (aldehyde dehydrogenase 1 family member A1)
- ALDH7A1 (aldehyde dehydrogenase 7 family member A1)
- ANXA6 (annexin A6)
- APP (amyloid beta precursor protein)
- B3GNT1
- BZW2 (basic leucine zipper and W2 domains 2)
- C2CD5 (C2 calcium dependent domain containing 5)
- CA12 (carbonic anhydrase 12)
- CCNA2 (cyclin A2)
- CD14 (CD14 molecule)
- CDC20 (cell division cycle 20)
- CDK1 (cyclin dependent kinase 1)
- CEBPA (CCAAT enhancer binding protein alpha)
- CETN2 (centrin 2)
- COL1A2 (collagen type I alpha 2 chain)
- COL3A1 (collagen type III alpha 1 chain)
- COMMD8 (COMM domain containing 8)
- CPA3 (carboxypeptidase A3)
- CTSC (cathepsin C)
- CTSH (cathepsin H)
- CXCL10 (C-X-C motif chemokine ligand 10)
- DCN (decorin)
- DEPTOR (DEP domain containing MTOR interacting protein)
- DMD (dystrophin)
- ELP5 (elongator acetyltransferase complex subunit 5)
- ENPP2 (ectonucleotide pyrophosphatase/phosphodiesterase 2)
- FABP5 (fatty acid binding protein 5)
- FCGBP (Fc gamma binding protein)
- FHL1 (four and a half LIM domains 1)
- GATM (glycine amidinotransferase)
- GGH (gamma-glutamyl hydrolase)
- GINS1 (GINS complex subunit 1)
- GINS2 (GINS complex subunit 2)
- GRWD1 (glutamate rich WD repeat containing 1)
- GUCY1A1 (guanylate cyclase 1 soluble subunit alpha 1)
- H4C3 (H4 clustered histone 3)
- HTRA1 (HtrA serine peptidase 1)
- IGFBP4 (insulin like growth factor binding protein 4)
- KLHL41 (kelch like family member 41)
- LAMB1 (laminin subunit beta 1)
- LTF (lactotransferrin)
- LUM (lumican)
- LYZ (lysozyme)
- MB (myoglobin)
- MELK (maternal embryonic leucine zipper kinase)
- MS4A6A (membrane spanning 4-domains A6A)
- MYH10 (myosin heavy chain 10)
- MYL1 (myosin light chain 1)
- NDN (necdin, MAGE family member)
- NETO2 (neuropilin and tolloid like 2)
- NID2 (nidogen 2)
- NREP (neuronal regeneration related protein)
- PCLAF (PCNA clamp associated factor)
- PCNA (proliferating cell nuclear antigen)
- PLK1 (polo like kinase 1)
- POLE2 (DNA polymerase epsilon 2, accessory subunit)
- PRDX2 (peroxiredoxin 2)
- PRKCH (protein kinase C eta)
- RAD23B (RAD23 nucleotide excision repair protein B)
- RAP1GDS1 (Rap1 GTPase-GDP dissociation stimulator 1)
- SERPINE2 (serpin family E member 2)
- SHB (SH2 domain containing adaptor protein B)
- SKIC8 (SKI8 subunit of superkiller complex)
- SLC27A2 (solute carrier family 27 member 2)
- SLN (sarcolipin)
- SMAD1 (SMAD family member 1)
- SPRR1A (small proline rich protein 1A)
- SPRR1B (small proline rich protein 1B)
- TCFL5 (transcription factor like 5)
- TMEM14A (transmembrane protein 14A)
- TNNC1 (troponin C1, slow skeletal and cardiac type)
- TPD52L1 (TPD52 like 1)
- TPM1 (tropomyosin 1)
- TRIP13 (thyroid hormone receptor interactor 13)
- TSPAN13 (tetraspanin 13)
- TSPAN6 (tetraspanin 6)
- TTN (titin)
- UCP2 (uncoupling protein 2)
- ZBED2 (zinc finger BED-type containing 2)
